Organism: Homo sapiens
Source: Harmonizome dataset NIBR DRUG-seq U2OS MoA Box Gene Expression Profiles
Set type: drug perturbation
Association: gene-drug perturbation associations by differential expression of gene following drug perturbation
Measurement: gene expression by RNA-seq

Increased expression (2):
- BUD31 (BUD31 spliceosome associated protein)
- RPL34 (ribosomal protein L34)

Decreased expression (1):
TMEM127

Set: BC-95-MO06_0.1uM
Dose=0.1uM, Indomethacin, Cyclooxygenase-1 Inhibitors;Cyclooxygenase-3 Inhibitors;Cyclooxygenase-2 Inhibitors;Non-Steroidal Antiinflammatory Drugs targeting PTGER2, PTGS1, PTGS2, SC5D (Novartis, 3715)
Link: https://pubchem.ncbi.nlm.nih.gov/compound/3715
